Set: Genes Down-Regulated In Trichostatin A Treated STHdhQ111 Vs Control GSE129143
Species: Mus musculus
Database: Enrichr library HDSigDB Mouse 2021
Study: GSE129143
Set type: gene signatures collected for Huntington's disease research
Resource: https://www.hdinhd.org/

Genes (527):
Abcb10, Abhd17c, Abl2, Ablim1, Abtb2, Acin1, Aco1, Actg1, Actn1, Actn4, Adamts4, Aff1, Aff4, Ago2, Ahdc1, Ahnak, Ahnak2, Ajuba, Akt2, Amot, Ankrd52, Ano6, Anxa2, Anxa5, Ap2a2,
Apaf1, Apbb2, Apcdd1, Apobr, Arfgap2, Arhgap1, Arhgap10, Arhgap23, Arhgap28, Arhgap31, Arhgap35, Arhgef12, Arhgef17, Arhgef18, Arhgef28, Arhgef40, Arid1a, Arnt, Asap1, Atm, Atp10a, Atp6v1a, Atp8b2, Atxn1l, Atxn7l3,
B3gnt9, B4galt2, Bach1, Bach2, Bag6, Bahcc1, Baiap2, Bcl9l, Bcr, Bicd2, Brd2, Btg2, Cad, Camk1d, Camkk2, Camsap1, Capn2, Cavin1, Cavin4, Cblb, Cbx5, Ccng1, Cdc42ep4, Cdh17, Cdk12,
Cdk14, Cdk7, Cdkn1a, Cdkn2b, Celf1, Cep104, Cep170, Cflar, Chd3, Clba1, Clcn5, Clip1, Cmtm4, Cnot12, Cog4, Copa, Creb3l2, Crim1, Crkl, Cryab, Crybg1, Csad, Ctdsp2, Ctnna1, Ctnnal1,
Ctnnd1, Cttn, Cul7, Cyp26b1, Cyth3, Ddb1, Ddi2, Ddr1, Ddx23, Ddx46, Ddx6, Dglucy, Dhx16, Dhx37, Dip2b, Dixdc1, Dlc1, Dlg5, Dnmbp, Dnmt1, Dock1, Dock5, Drc4, Dstyk, Dusp10,
Dusp5, Dync1h1, Ecpas, Eda2r, Eef2k, Efnb2, Egr3, Ehd2, Eif4g1, Elf1, Emilin1, Emp1, Enc1, Entpd7, Epb41l2, Eps8, Eps8l2, Ets1, Etv3, Etv6, Exosc10, Fam168b, Fam43a, Fam76a, Farp1,
Farp2, Fbn1, Fbn2, Fbxl18, Fgd3, Flii, Flna, Flnb, Fmnl2, Fnbp1, Fosl2, Foxk1, Frmd6, Frs2, Fus, Fxr2, Fzd1, Fzd5, Gadd45b, Galnt7, Gas2l1, Gcc1, Gcnt1, Gfpt1, Git2,
Gjb4, Gli3, Glt8d2, Glyr1, Gmeb1, Golga3, Gpalpp1, Gpr107, Gpsm2, Grb10, Gsn, Gtf2i, Gtf3c4, Gtf3c5, Hbegf, Hcfc1, Hdac7, Hdlbp, Hectd1, Hif1an, Hipk2, Hivep1, Hnrnpul2, Homer3, Hopx,
Hspg2, Hyal1, Iffo2, Igf2bp1, Il34, Il6st, Ipmk, Ipo13, Ippk, Iqgap1, Irs1, Isyna1, Itga10, Itgb5, Itpripl2, Itsn1, Jade2, Josd1, Jpt2, Kank2, Kank3, Kat6a, Kctd10, Kctd20, Kdm2a,
Kdm3b, Kdm5c, Kif13a, Klf16, Klf3, Klf7, Klhl11, Klhl21, Klhl22, Kpna6, Lasp1, Lats2, Ldlr, Leo1, Lig3, Lima1, Limch1, Lix1l, Lmln, Lmna, Lpin1, Lrch1, Lrig1, Lrp1, Lrp6,
Lrrk1, Luzp1, Macf1, Maea, Maf, Mafk, Map2k7, Map3k3, Map4k4, Mapk1ip1l, Mapk6, Mast4, Mcc, Mcm3ap, Mcm9, Med13l, Med25, Medag, Met, Mex3a, Midn, Mink1, Mlst8, Mmp15, Mnt,
Mob3a, Mprip, Msl1, Mta2, Mtcl1, Mtcl2, Mtf1, Mtmr12, Mtmr4, Mvp, Myh9, Myo10, Myo18a, Myo1c, Myo1e, Myof, N4bp1, Nab2, Nbl1, Nbn, Ncoa3, Ncor2, Ndst1, Nek8, Nek9,
Nfatc1, Nfil3, Nfix, Nfkb1, Nfkb2, Ngf, Nhlrc2, Niban2, Notch2, Npepps, Nr2f2, Nrbp1, Nrp2, Nt5dc3, Nuak1, Nudt4, Numa1, Nxn, Ocel1, Orai2, Osbpl3, Otud7b, P3h3, Pacs2, Pafah1b1,
Pak2, Parva, Patj, Pcdh19, Pcdhgc3, Pcgf2, Pdcd6ip, Pdf, Pdpr, Peak1, Peg10, Per1, Pgd, Phactr4, Phf20, Phka2, Phldb1, Pik3cb, Pik3r1, Pip4k2b, Pip5k1c, Plcd3, Plec, Plekhh2, Plekho2,
Plpp1, Plxnb2, Polr1a, Pomgnt1, Ppat, Ppfibp1, Ppm1l, Ppp2r5a, Ppp4r1, Pptc7, Prrc2b, Ptbp1, Ptcd1, Ptch1, Ptpn11, Ptpn14, Ptpn21, Pxn, Pygo2, Rab11fip3, Rab11fip5, Rab43, Rabgef1, Rap2a, Rapgef1,
Rara, Rarg, Rbfox2, Rbm14, Rbm15b, Rbms2, Rdh10, Rgma, Ric1, Rnf169, Rnf40, Rrp8, Rubcn, Rufy1, Runx1t1, Rxra, S1pr2, Samd1, Samhd1, Sbno1, Scaf1, Sec14l1, Sec16a, Sec31a, Secisbp2l,
Septin11, Septin9, Sertad4, Setd1b, Sfmbt1, Sfxn3, Sgsm2, Sh3bp4, Sh3gl1, Sh3pxd2a, Sh3rf1, Shc1, Sidt2, Sik3, Six1, Six4, Ski, Slc20a1, Slc27a3, Smad3, Smarca4, Smarcc1, Sntb2, Snx9, Socs5,
Sorbs3, Sox9, Specc1, Specc1l, Spen, Spon2, Spryd3, Sptan1, Src, Srf, Ssh1, St3gal2, St3gal4, Stard13, Stat5a, Stat6, Stk24, Styk1, Sugp2, Sulf2, Svep1, Swap70, Syne2, Syne3, Sytl1,
Szrd1, Tacc2, Tada2b, Tanc1, Tbc1d13, Tbc1d14, Tbl1x, Tcf7l1, Tctn2, Tead3, Tead4, Tgfb3, Tgfbr2, Tgfbr3, Tiam2, Timp2, Tjap1, Tjp1, Tle3, Tln1, Tmc6, Tmem63a, Tmf1, Tmpo, Tnpo1,
Tnrc18, Tnrc6c, Tns3, Traf4, Tram2, Trappc10, Trib1, Trib2, Trim3, Trim8, Trio, Trps1, Tspan5, Tulp4, Tut1, Tut7, Txlna, Tyk2, Uap1, Ube3b, Ube4b, Ubn1, Ubr5, Ubtf, Usp4,
Usp5, Utrn, Vash2, Vasn, Vcl, Vgll3, Vgll4, Vim, Vps26b, Vps37c, Vps72, Wasf2, Wdfy3, Wdr1, Wipf2, Wnk4, Zbtb1, Zbtb7a, Zc3h12a, Zc3h12c, Zc3h7b, Zdhhc18, Zfp36l2, Zfpm1, Zmiz1,
Zmynd11, Zswim4
